# Doxycycline-Induced Host-Cell-Factor Hcf-2 Hek-293 GSE128076 1

Organism: Homo sapiens
Source: Enrichr library RNAseq Automatic GEO Signatures Human
Set type: genes differentially expressed between conditions of a GEO RNA-seq study

Up-regulated or higher (250):
AC025335.1, AC074141.3, ACADVL, ACOT4, ACTBL2, ADAM12, AHRR, AKAP11, ALG11, ALOX12P2, ANKFY1, ANKLE2, ANKRD10, ARGLU1, ARHGEF1, ARHGEF18, ARHGEF7, ARNT2, ATG4D, ATOSA, ATPAF2, B3GALT1, C2CD2, C3orf38, CARD6,
CCDC127, CCDC144BP, CCDC144CP, CCN2, CD101, CDC16, CDR1, CEMIP, CENPT, CHAMP1, CHD9, CHFR, CHMP2A, CKAP2, CLSTN2, COL12A1, CPS1, CRLF3, CSRP1, CTD-2331H12.8, CTD-2666L21.1, CYB5D2, CYLD, CYP7B1, DCUN1D2,
DECR1, DEF8, DGKH, DMWD, DNAH1, DNM2, DOK6, DROSHA, E2F8, EDNRB, EFNB2, EMILIN2, EP400P1, EPHA5, EPHA6, ERVMER34-1, EXOC3, EXOC6B, FAM111A, FBN1, FBXL12, FBXL3, FBXO25, FBXW9, FDX2,
FOXO1, FTL, GAD1, GALNT13, GARIN1A, GHR, GLIPR1, GOSR1, GRIK3, GTF2H1, GTF2IRD2B, GUCY1B2, H2AC16, H2AC8, H2BC8, H2BC9, H3C7, HOXA5, HOXA6, HPS5, HSPBP1, HTATIP2, ID2, IGFBP3, IKZF3,
INO80D, ISL1, KAT6A, KCND2, KCTD9, LCP1, LDHC, LGALS8, LIG1, LIG4, LMO7, LRRN1, MARVELD2, MCOLN1, MCOLN3, MSH4, MXD1, MYCBP2, MYOF, MZF1, NAA16, NAPA, NAXD, NBEA, NCOR1,
NFAT5, NIPBL, NKX3-1, OBI1, P2RX5, PCDH19, PCDHA10, PCDHA11, PCDHAC1, PCDHGB5, PCID2, PCLO, PHLPP2, PIH1D1, PPIP5K1, PPP1R12C, PPP1R37, PRMT3, PROSER1, PTCHD1, PVR, RAB17, RBM26, RCBTB2, RIC3,
RICTOR, RIMS2, RP5-981L23.2, RPL35AP18, RYR2, SARM1, SDHA, SECISBP2, SEMA4D, SH2D4A, SLC16A7, SLC25A46, SMAD9, SMTN, SPECC1, SPRYD7, SPTY2D1, SSH2, STC1, STXBP2, STXBP5L, SUGT1, SUPT20H, SYMPK, SYNRG,
SYT1, TACC1, TAGLN, TAOK1, TEFM, THBS1, THBS4, THSD1, TIPARP, TNK1, TP53INP1, TRPM7, TSG101, TTI2, UEVLD, UTP14C, VN1R1, VPS53, VRK3, VWA8, VWC2L, WDR83OS, ZBTB35, ZC3H13, ZDHHC13,
ZFX, ZFYVE1, ZIC5, ZNF10, ZNF121, ZNF136, ZNF140, ZNF17, ZNF175, ZNF211, ZNF264, ZNF266, ZNF268, ZNF317, ZNF320, ZNF331, ZNF350, ZNF418, ZNF419, ZNF426, ZNF432, ZNF440, ZNF460, ZNF490, ZNF507,
ZNF543, ZNF557, ZNF559, ZNF561, ZNF562, ZNF577, ZNF582, ZNF583, ZNF653, ZNF663P, ZNF677, ZNF701, ZNF717, ZNF765, ZNF773, ZNF791, ZNF799, ZNF808, ZNF814, ZNF833P, ZNF836, ZNF84, ZNF845, ZNF880, ZZEF1

Down-regulated or lower (250):
RPP25, PEX11A, SLC2A4RG, IAH1, AMZ2, PPP1R9B, NME4, PFKP, GSS, HOXB13, INSIG1, VDAC2, SLC25A1, MRGBP, HOMEZ, CBX1, NPM1, MARCKS, PHC1, FREM1, MYCL, IL18, CBX2, PRORP, PPP1R14C,
TMEM65, APEH, RIMS4, LSM2, FDPS, GK, PAPSS2, BAHCC1, TM2D3, PCYOX1L, KCNG1, B3GALNT1, MVD, SALL2, LRATD2, SP8, GDF7, PACSIN3, MEX3D, AHCY, PRDM13, CEP20, RPL27, MUM1, FSCN1,
ARL2, NPTX1, PPP1R26, EARS2, BAALC, ACSL3, CDX2, RPS15A, TUBG1, UQCR11, DCTPP1, OBSL1, RAB11FIP3, JAG2, PAM16, DNAH11, KAT8, TSPAN12, TUFM, ATP5F1D, MAPK12, NR2C2AP, L3MBTL3, PRKCH, CBS,
TRMT2B, PRELID3B, BCL2, GPR173, ABCD2, TCF3, FADS2, BMP7, PUDP, ZMYND19, SNX10, TMEM161A, PKDCC, RAB2B, MT-ND3, RND2, CDCA7, ADAMTS3, TRABD2B, TRIM65, ADAM19, NIPSNAP2, FRRS1, ENTPD6, SNX21,
OTULINL, ZNF337, SLC39A1, CPNE1, CH507-9B2.3, RNF187, LSM14B, CIRBP, ANXA6, ARID3A, RNF144A, AMER1, RMI2, UBE2I, AXIN1, SLCO4A1, COLEC12, STRA13, VHL, XPO6, NEK6, SHC3, UQCRC2, MMAB, CACNA1H,
BMP3, GABRD, KCNB2, LGR5, SCML1, SRD5A3, TRIB1, GAL, MEOX1, STARD4, PDLIM1, RPL18A, CDHR1, DNAJA3, FOXK2, JCAD, NFS1, PRDM8, BTBD8, STMN3, HLA-DOA, PYCR1, KDM1B, HOXB9, HES6,
SPRY1, RARB, ELMO2, ANKS6, MIMS2, SEPTIN9, PPP4R4, DCXR, PRPS2, RPUSD3, TRIM6, HDAC11, KIF26A, VIM, HHEX, RP11-313J2.1, HTR3A, SCD, ATP5PD, FEZF1, SMURF2, SPRED1, SQLE, BEND4, TCFL5,
RPS21, RPS12, PPEF2, FDXR, S1PR1, TENM1, FLYWCH2, DCLK3, MID1, CUTC, TRIM8, CH507-9B2.5, LRP10, CARD10, NPM3, HOXC11, LDLR, GPRIN3, PAQR4, A4GALT, PBX2, CHAF1B, MTMR4, ITPRIPL2, FKBP10,
VKORC1, PLEKHG1, GPS1, POLR3K, MNX1, MRPS34, EEF2KMT, LPAR1, CCND1, MSMO1, TMT1A, KCNJ8, MAP7D2, VGLL3, TMEM229A, TIMP1, BFAR, UBL4A, ADCK2, IDI1, IDH2, P3H4, SGPP1, RNPEP, C17orf58,
WNK3, NDRG3, NT5C, SGPP2, IRF2BPL, GDPD1, STK11, DEXI, ABCG1, ZFP64, AFAP1, KLF13, SHISA2, LRP8, RPL38, TRAP1, DUSP22, AXIN2, SNCA, HAPLN3, OGFR, DBN1, RAC3, EDEM2, PGGHG

Study: GSE128076
